Perturbed factor: ILF2 (DataSet_03_393)
Species: Homo sapiens
Database: KnockTF
Method: differential expression after knockdown or knockout of a transcription factor or cofactor; direction is not given

Most changed genes, in the source's order (500):
RSPO3, TRAF3IP3, KCND3, CUX2, COL22A1, PCDHA12, MYH13, FLJ42393, PDZRN3, H2AC16, EOMES, GNGT1, CRX, CTRC, GRIK2, ZNF665, CYS1, TXNDC5, AMACR, VCAN, GABRR1, SLFN13, ATCAY, H3C7, SFTA1P,
STAG3L1, TRIM67, ZBP1, TTLL9, DGKB, SLC22A8, GNG8, CD52, ANGPTL7, WDR49, BMP5, KIAA1614, NUPR1, ROS1, MYO3B, MYH1, HHLA2, NACAD, XIRP2, S100A9, KIF6, LDB2, CYP4F22, KLHL6, IHO1,
PRSS42P, GLDN, PRELP, PDCD1LG2, B3GNT6, ANTXRL, FAM169BP, CPA3, ARX, HSPB3, WDR87, SLIT3, BMP4, HAS2-AS1, PSG4, CYP3A43, SLA2, GABRA4, TAF1L, PLP1, REG4, TM4SF5, SLC28A1, FBXL13, CADPS,
SYTL3, THEMIS, CCDC63, ZG16, MACC1, BTBD8, STK31, ECT2L, AACSP1, CYP2A6, ARGFXP2, GPR179, ZNF337, EDA2R, CPEB1, HEPHL1, BHLHE41, MPZ, GOLGA7B, EPHA3, WSCD2, CCNK, SLC1A6, RGSL1, OMD,
OR7C1, ISLR, ZSCAN10, SYT6, CYP27A1, TMC2, C1orf87, HAAO, DNAJC5G, COL1A2, PPP1R14A, ZPLD1, OR10A2, FPR1, COL6A5, WT1, PRSS38, DCC, CATSPER4, OR51D1, SLC2A10, ANKRD35, APCDD1L, PKHD1L1, APOBEC3G,
OR4C16, FRRS1, FRMD1, CDH6, ADAM28, CD84, CSF3R, CDH11, COL8A1, SDK1, BATF2, ADRB1, PGM5P2, CPE, CLCA1, TRPC7, SEZ6L, LIPG, CCKBR, SYT10, FAM117A, LY9, NRK, PTGIS, GPR18,
SMO, DLL4, LBP, TEX101, DUSP26, GJA10, PAX3, SYT14, CPB1, TGIF2LX, CA10, SORCS3, ITLN2, TUBBP5, PGLYRP2, KRT84, PGLYRP4, RETNLB, SCNN1G, SUN5, APLF, PARP15, CA5A, CABP4, TRIML2,
CFAP276, WFDC9, SPDYE4, CLDN5, RFX6, HTR3E, CCK, MYL4, HLA-DOA, C1orf220, DCAF8L1, HLA-DPA1, PALM2AKAP2, PCDHGA6, GAS2L2, CEACAM20, RIMBP3B, OR51G1, LHX5, HYAL4, FGF12, C22orf23, MYCN, GFI1, ZNF497,
TRAM1L1, FAM178B, PAH, CTNNA3, CADPS2, FLNC, ARSJ, KCNK3, DNAH9, CP, SLC12A1, SP140, FAT2, P2RX1, IRF6, CALY, G6PC1, PIWIL4, PRSS53, TLR1, PROP1, RGS6, CC2D2B, RGPD4, PEG10,
MALAT1, MAP4K1, WNT4, POU6F2, GDNF, ADRA1B, SCARA3, IL2RB, SLC2A12, SLC16A9, RGPD6, CCL22, THAP10, ADM2, DAND5, FOXO4, DQX1, PTHLH, H1-4, IL13RA2, MMP24, ITGAL, PGLYRP1, CD6, CYP46A1,
TNC, TNIP3, TRHDE, TUBA3D, RUNX1T1, NRCAM, UPB1, ZFR2, CCN6, ENPP5, KNG1, TLX2, SLC5A7, KMO, TREH, ARR3, PLXDC2, BCL2L14, MYH2, TNFSF14, KIRREL2, RAC2, USP29, TRPM1, ANKRD6,
CDK15, MTTP, SYCP3, IGSF6, MYOCD, SLC14A1, SIGLEC10, FCRL5, TAGLN3, HMGCLL1, CD226, ROBO4, SRSF12, GALNT14, HIPK4, ELAVL4, LRRIQ3, GBP2, TRIM58, CAPN13, PTPN13, CXCL3, PLSCR2, FREM1, GEM,
FRMD7, C16orf78, TMEM100, DCHS1, TUB, NLRP7, KRT1, TXNDC2, CA7, KCNK9, SDC2, MUC15, CNGB3, KRT72, OR5A1, SLC2A14, CHRNA9, GPR149, OR5AN1, RNF152, KCNA2, OR2B11, CD163, CSRNP3, LGALS7B,
OR6W1P, SLC9A4, C1orf105, CIMAP1D, ZNF804B, GAST, LSAMP, ADARB2, IKZF1, CYP4A11, LUZP2, RUFY4, ZNF699, SLC35F1, CD300LD, SPATA31J1, CFI, RPTN, EBF2, PSG7, IDI2-AS1, FAM157A, ABCA11P, RACGAP1P1, ITPK1-AS1,
MRC1, FAM25C, SRD5A2, H2AC4, C17orf78, RAVER1, KLK10, GAS1, AMBP, ZNF547, HDAC9, TMEM106A, DNAAF11, SHOC1, IRS1, CCNP, CRB2, NEURL3, HSPA2, HEYL, ZBTB12, SEMA3G, DCN, ST6GALNAC5, ASPHD2,
WDFY4, SCN4B, EPHB3, H1-5, PCDHAC2, ABCC11, ERN2, A2ML1, LPAR3, DPP10, LCN2, TSPAN2, RSKR, ZBED3, TM9SF1, DKK3, SOX30, SLC4A8, NGFR, GCKR, HOXA6, IL10RA, CNRIP1, SV2C, GUCY2D,
CYP2C9, CYP4B1, ROPN1L, PSD2, DIPK2B, NPFFR1, ZNF385D, ABCA9, CES5A, NTN3, NLRP3, CSMD3, C2, DNAI2, RFESD, OR4C3, GRM8, KRT6B, SLC36A2, PCLO, MAGI2, HOXA4, CNGA1, OR1D5, H2AC12,
PIK3R6, THBS1, INHBA, GPNMB, GNRHR2, ADAMTS16, TMEM151A, CELF4, CXCR6, ANKRD2, KCNS3, INSRR, SEC14L5, SLC1A2, ITIH5, ALDOB, NLRP5, LINC02694, TUBAL3, TRPC2, CLEC17A, NHSL2, EFNA2, DNAAF8, JRKL,
HAS2, SLC16A8, ARHGEF18, ULBP1, GNAZ, HMGCS2, MYLK4, CIMIP2C, ZNF70, MMP23B, HERC2P4, RIMBP3, PEAR1, ZNF155, ISL1, SEC24C, ALX4, RAB36, GRIN3A, ZNF551, CDCA7L, KDELR3, TAGLN, HSD17B6, SPDYA,
ACOT1, PLXNB3, ATP10D, LPIN1, JMJD8, SPATA6, FAM156B, DGCR11, MSRB3, ZSWIM4, KCNH5, ZNF140, SLC22A16, CALCR, SYT13, LMO3, SEZ6, BCAS1, TIE1, ST6GALNAC1, SCTR, COL19A1, ZDHHC15, TAF7L, ZP2
